Organism: Homo sapiens
Source: Enrichr library LINCS L1000 Chem Pert Consensus Sigs
Set type: genes differentially expressed after treatment with a drug or compound
Resource: https://maayanlab.cloud/sigcom-lincs/#/Download

Up-regulated or higher (246):
NSDHL, ALDH3A1, PAX8, GINS1, BAG2, C1R, BTG3, INSIG1, PIR, RFX5, PAGE4, GREB1, CXCL13, NOP16, LRRC15, NAAA, GHITM, OGN, DUSP2, NIT2, EAF2, PDLIM3, SORD, CXCL12, SNAP25,
QPCT, SPTSSA, CFB, FAS, TNNT1, IDE, BSPRY, SCUBE2, UCHL1, TNFAIP2, RAD23B, ADH1B, OLFML3, C1S, ATXN10, MYO5C, MLPH, DCN, BIRC3, BIK, TAP1, PAEP, TFPI2, AEBP1, STEAP1,
NXN, ATP6V1D, ERG28, SDS, CD200, PSAT1, HILPDA, FADS3, PCCA, HPGD, PREPL, CD36, LRP8, MRS2, TMOD1, FANCI, CBS, CHEK2, SINHCAF, PRPF4, ETNK1, ACAT2, CHRDL1, PCP4, ADA,
NUP43, CYB5R1, TMEM50B, GNAL, ADIRF, MTERF3, EPCAM, CDH1, ADGRG2, NR0B1, UCHL5, TPD52L1, SVEP1, GALNT14, HACD1, EPHB6, HTATIP2, ISG20, MOCOS, ATF3, SYBU, NAMPT, TESMIN, CLU, NDUFA7,
IFI27, HOMER1, KRT19, FLT3, HTR3A, ZNF185, SIAH2, BTG2, IFT27, IL32, TCIM, GAS1, TRIM16, DCLK1, DUSP1, BDH1, PDGFRL, ALDH1A2, CNN1, SERPINF1, PTGS2, FADS1, SYT1, GAA, GULP1,
IDH3A, LMOD1, THBS4, FBLN1, IGF1, TBC1D9, LY6D, AKAP12, FABP4, FGG, WASHC3, HADH, INA, MMP7, RCN1, TTC39A, SLURP1, FGB, OLFM1, CA12, RRM2, DHRS7, DUSP5, DES, VCAM1,
LIAS, DCTPP1, PTDSS1, LPIN1, CTSF, HEATR1, AKR1B10, ASNS, SCNN1A, CCL5, NRN1, KRT8, POLG2, RBKS, PTK6, FKBP3, KRT13, N4BP2L2, DNAJC12, PSMB9, WT1, HIRA, MSMO1, TYRP1, WFDC2,
CCL20, FOSB, RARRES2, CILP, SFRP4, GPR143, MREG, RMND1, SPON2, UBE2N, MUC16, SORBS1, FGL1, ARPP19, AREG, TTC19, ACKR1, ASS1, PIGF, SLC39A6, DMAC2L, SLC27A2, ORC1, STK10, AGR2,
TM7SF2, PSMA5, PPP1R1A, NQO2, EXOSC4, WASF1, MXRA5, NPY1R, KRCC1, EEF1A2, CLDN1, SLC25A46, PLN, ODC1, PDZK1IP1, COL14A1, ZBED2, CKB, GPC3, ASPN, PLGRKT, ALG6, MFAP4, FHL1, SLC38A1,
TMEM97, HTR2B, ITFG1, RWDD2B, PDE10A, OPN3, CAV1, AK4, PLA2G2A, HSPB8, CFD, NIPSNAP1, HMGCS1, DEFB1, TMEM134, DCPH1, PTGIS, PIK3C2B, KYAT3, ESR1, GCH1

Down-regulated or lower (241):
MGAM NBPF10 ATP9A DUSP6 LAPTM5 PCDH9 RCBTB2 ENPP4 PLK1 TGFB1 TBC1D31 RGCC CYP4F3 VSIG4 CRISP3 NFATC3 AZU1 RNASE1 TIMM9 PLIN2 BBOX1 KAT6B CHRM3 PMP2 LPAR6
BGN GIMAP4 PTPRE MAF SMAD7 SOBP PPFIBP2 SYT11 ARHGDIB ING3 SPRY4 F5 AQP3 PGF CDA KLF9 TUBB4B RNF128 VAMP8 SPOCK1 SLCO2B1 IGFBP5 SOX9 MMP9 SMURF1
TMEM204 DYNC1LI2 DDAH1 NR1D2 FSCN1 CEMIP2 CEACAM8 MS4A3 ARHGAP22 E2F2 KRT23 HEY1 CEACAM1 TNFRSF21 SLC6A3 WLS FTL PCK1 PRTN3 P2RY13 CLEC5A ADGRF5 SLC37A4 EFNB2 GABRB1
TRIM2 PTPN12 SERPINB5 KRAS FN1 HBEGF IKZF1 S100A9 SCGB1A1 MINK1 DNMBP NFAT5 INAVA EIF3A STX1A SELENOP PLEKHB1 ALOX5AP KLF5 ACTN4 UFC1 GRIA2 TLR4 RIN2 CA2
ARMCX2 CIT C1QA SYNM SRGN CREB3L2 THBS1 KLF13 ADM OLFM4 KDM5A CEACAM6 DAB2 MAN1C1 RCAN2 ABHD2 MECOM SCRG1 SCAND1 DLX2 RBM34 GABRP PROM1 BPI ENC1
IQGAP2 TIMP3 HLA-DRA TARBP1 FLT1 MMP1 SLC14A1 LGR5 TXNIP CCL4 TF PDGFRA TRPS1 RASA1 COXFA4L2 GOLIM4 PITX1 PER3 ZIC1 LOXL2 CYP27A1 DEFA4 EVI2A BRD2 CSGALNACT1
GIMAP6 AGRN S100A8 NPR3 EFNA1 CD40 A2M ABCA1 SPRY2 ENG ERBB3 CCDC85B ARHGEF12 PTPRZ1 SORL1 CCR1 CD74 AUTS2 SPP1 ADAM9 SLC2A5 RAP2A OTULINL RGL1 HLA-DQA1
PLPP3 ZNF365 POSTN CHI3L1 ID3 INHBA SDC2 RYBP PADI2 SMURF2 PAK1 C3AR1 FCGR3B PRR16 DOCK4 DNAJB2 KIF20A TCN1 HLA-DRB1 CLC XYLT1 LIMCH1 PIAS3 GOLGA8H SEC14L1
PARP8 BAALC PTCH1 UAP1 KRT14 IL17RB ACSL1 ANXA3 PUF60 ITPRID2 FOXF1 LY6H HNMT RGS4 LRIG1 ELANE AMPD3 CCN2 ZNF395 LYZ TYROBP PNMA2 PDZD8 C1QB SCD5
GNAS ANPEP GALC TGFBI CYTL1 ITGAM CD14 FABP7 PXDC1 ARAP2 LTF EN1 NRP1 CAMP MMP8 BMP2

Gene set: Crenolanib
